# DA-29-ZD04_10uM

Organism: Homo sapiens
Source: Harmonizome dataset NIBR DRUG-seq U2OS MoA Box Gene Expression Profiles
Set type: drug perturbation
Association: gene-drug perturbation associations by differential expression of gene following drug perturbation
Measurement: gene expression by RNA-seq

Dose=10uM, Losartan, AGTR1 gene inhibitor targeting AGTR1 (Novartis, 3961)

Increased expression (79):
MMP9, TIMP1, ATP6V0B, KISS1, TGM2, CD59, ITGB5, FKBP1A, SAA2, SCG5, NNMT, HRNR, HMGA1, HDAC5, ARPC1B, FAU, RPL31, MRPL13, RPS5, RPLP2, CLEC11A, MVP, RPL28, MDH2, MT2A,
TNIP1, PSMG3, ALPL, RPS13, RPL18A, SSR4, CTSB, PFN1, UBA52, ITPA, SHC1, RPS9, ZNHIT1, ID3, SPHK1, LTB, GSTO1, KRT18, ATP5MC1, NOP10, BIK, SELENOM, RPS17, MYDGF, DDX41,
APOBEC3B, ETNK2, TM4SF1, RHOG, BEX2, LINC02762, YPEL3, LAMC2, PPP1R14B, RPS27A, RANGAP1, SLAMF9, RPS16, TMEM205, RPL35, RPL23, TMEM208, DUS1L, TMBIM6, CIB1, MT1H, TSPAN4, UBC, RPL26, RACK1,
RPL15, IFITM3, PTPRR, NME1

Decreased expression (48):
TMSB4X TPM1 MDK MARCKSL1 KRT17 KRT80 HSPB1 CLU KRT75 PDLIM1 CPA4 TAGLN S100A10 PFDN1 COL1A1 MAGED1 RAB7B CRABP2 MYL9 SPARC FSCN1 CALB2 NPPB EDN2 GLIPR2
KRT81 GPT2 CNN1 DUSP12 METRNL CLCN3 HNRNPA2B1 GPRC5A TUBB2A PCLO LOXL1 AMMECR1L REXO2 MN1 SCX SUMO2 NANOS1 CXCL14 LMCD1 ADGRG1 ACVR2B IGFBPL1 GLS2

Link: https://pubchem.ncbi.nlm.nih.gov/compound/3961
